CRCGN014_HEPG2_24H:M10
Homo sapiens, Harmonizome dataset Carcinogenome Chemical Perturbation Carcinogenicity Signatures

n-(4-ethoxyphenyl)urea 21.27 um perturbation at 24 h in HEPG2 (Carcinogenome)

Set type: small molecule perturbation
Association: gene-small molecule perturbation associations by differential expression of gene following small molecule perturbation
Measurement: gene expression by L1000 assay

Increased expression (18):
- STK10 (serine/threonine kinase 10)
- CLPX (caseinolytic mitochondrial matrix peptidase chaperone subunit X)
- PRR15L (proline rich 15 like)
- PLCB3 (phospholipase C beta 3)
- ABCC5 (ATP binding cassette subfamily C member 5)
- PEX11A (peroxisomal biogenesis factor 11 alpha)
- PPARG (peroxisome proliferator activated receptor gamma)
- INPP4B (inositol polyphosphate-4-phosphatase type II B)
- HERC6 (HECT and RLD domain containing E3 ubiquitin protein ligase family member 6)
- P4HTM (prolyl 4-hydroxylase, transmembrane)
- CBR3 (carbonyl reductase 3)
- MINDY1 (MINDY lysine 48 deubiquitinase 1)
- KIF20A (kinesin family member 20A)
- BAX (BCL2 associated X, apoptosis regulator)
- KLHL9 (kelch like family member 9)
- BPHL (biphenyl hydrolase like)
- VAV3 (vav guanine nucleotide exchange factor 3)
- FZD7 (frizzled class receptor 7)

Decreased expression (26):
- VAT1 (vesicle amine transport 1)
- LDHD (lactate dehydrogenase D)
- KDM3A (lysine demethylase 3A)
- TLR4 (toll like receptor 4)
- MAPK13 (mitogen-activated protein kinase 13)
- UGDH (UDP-glucose 6-dehydrogenase)
- TRIB3 (tribbles pseudokinase 3)
- CNDP2 (carnosine dipeptidase 2)
- SNX11 (sorting nexin 11)
- IDH1 (isocitrate dehydrogenase (NADP(+)) 1)
- C2CD5 (C2 calcium dependent domain containing 5)
- PKIG (cAMP-dependent protein kinase inhibitor gamma)
- HSD17B11 (hydroxysteroid 17-beta dehydrogenase 11)
- ST6GALNAC2 (ST6 N-acetylgalactosaminide alpha-2,6-sialyltransferase 2)
- CDC20 (cell division cycle 20)
- CCNB1 (cyclin B1)
- ALDH1A1 (aldehyde dehydrogenase 1 family member A1)
- TLE1 (TLE family member 1, transcriptional corepressor)
- KLF4 (KLF transcription factor 4)
- GDF15 (growth differentiation factor 15)
- IARS2 (isoleucyl-tRNA synthetase 2, mitochondrial)
- G3BP1 (G3BP stress granule assembly factor 1)
- PPOX (protoporphyrinogen oxidase)
- TES (testin LIM domain protein)
- CCR9 (C-C motif chemokine receptor 9)
- SOX3 (SRY-box transcription factor 3)
